Gene list: CPC006 SW480 6H-piplartine-10.0
Species: Homo sapiens
Database: Enrichr library LINCS L1000 Chem Pert
Set type: genes differentially expressed after treatment with a drug or compound
Resource: https://clue.io/

Up-regulated or higher (91):
A4GALT, AAGAB, ADAMTS8, ANGEL2, ARID4B, ATP6V0A1, BTD, BTN3A3, CALU, CCL25, CD40, CEP68, CHD8, CILP, CLU, CMAS, COPZ1, CPNE6, CTRB2, CTSS, DLEC1, DNM1L, DPYSL4, ENSA, FAM234B,
FERMT2, FRZB, GALR2, GATD3, GINS3, GULP1, HDC, HSPH1, HTR5A, HUS1, IFNGR1, IGF1R, IL12A, IL16, IL27RA, INF2, INHBE, ITGA4, KIF18B, KLHL26, LAMA1, LAP3, LDB3, LHCGR, LMO4,
MELK, MIA2, NOX4, NR3C1, NR4A2, NRP1, NRXN2, OGFOD1, PARD3, PIGF, PKP3, PRNP, PTK2B, PTMA, PTPN21, RAI14, RBKS, REEP5, RTN3, SYNRG, TAF9B, TERF2IP, TICAM1, TJAP1, TM4SF1,
UBR7, XPNPEP2, ZCCHC24, ZNF783, ZNF787, ZNF79, ZNHIT1, ZNHIT2, ZNHIT3, ZNHIT6, ZP2, ZPBP, ZRSR2, ZSCAN12, ZWILCH, ZYX

Down-regulated or lower (62):
- AAK1 (AP2 associated kinase 1)
- ABHD2 (abhydrolase domain containing 2, acylglycerol lipase)
- ADAMTS7 (ADAM metallopeptidase with thrombospondin type 1 motif 7)
- AIMP2 (aminoacyl tRNA synthetase complex interacting multifunctional protein 2)
- AKR1C1 (aldo-keto reductase family 1 member C1)
- AKR7A3 (aldo-keto reductase family 7 member A3)
- ALMS1 (ALMS1 centrosome and basal body associated protein)
- AMZ2 (archaelysin family metallopeptidase 2)
- APBB2 (amyloid beta precursor protein binding family B member 2)
- APOBR (apolipoprotein B receptor)
- ARL3 (ARF like GTPase 3)
- ASMT (acetylserotonin O-methyltransferase)
- ATP6V1E1 (ATPase H+ transporting V1 subunit E1)
- ATXN7L1 (ataxin 7 like 1)
- BAD (BCL2 associated agonist of cell death)
- BCAT2 (branched chain amino acid transaminase 2)
- BLNK (B cell linker)
- BLOC1S1 (biogenesis of lysosomal organelles complex 1 subunit 1)
- BMP7 (bone morphogenetic protein 7)
- BTC (betacellulin)
- C10orf95 (chromosome 10 open reading frame 95)
- CALM1 (calmodulin 1)
- CASP6 (caspase 6)
- CCDC81 (coiled-coil domain containing 81)
- CCL5 (C-C motif chemokine ligand 5)
- CDC40 (cell division cycle 40)
- CDK10 (cyclin dependent kinase 10)
- CEP72 (centrosomal protein 72)
- CFLAR (CASP8 and FADD like apoptosis regulator)
- COG4 (component of oligomeric golgi complex 4)
- CSTF1 (cleavage stimulation factor subunit 1)
- DHRS12 (dehydrogenase/reductase 12)
- DICER1 (dicer 1, ribonuclease III)
- DNAH17 (dynein axonemal heavy chain 17)
- DNAJC4 (DnaJ heat shock protein family (Hsp40) member C4)
- DNTTIP2 (deoxynucleotidyltransferase terminal interacting protein 2)
- DOK4 (docking protein 4)
- EBAG9 (estrogen receptor binding site associated antigen 9)
- EHMT1 (euchromatic histone lysine methyltransferase 1)
- EIF1AX (eukaryotic translation initiation factor 1A X-linked)
- EIF4B (eukaryotic translation initiation factor 4B)
- ELF5 (E74 like ETS transcription factor 5)
- EPHX2 (epoxide hydrolase 2)
- FAM222B (family with sequence similarity 222 member B)
- FKBP4 (FKBP prolyl isomerase 4)
- FUBP1 (far upstream element binding protein 1)
- GABRR2 (gamma-aminobutyric acid type A receptor subunit rho2)
- GPAA1 (glycosylphosphatidylinositol anchor attachment 1)
- GPR65 (G protein-coupled receptor 65)
- HNRNPH2 (heterogeneous nuclear ribonucleoprotein H2)
- HNRNPH3 (heterogeneous nuclear ribonucleoprotein H3)
- ITGB4 (integrin subunit beta 4)
- MTCL1 (microtubule crosslinking factor 1)
- NALF2 (NALCN channel auxiliary factor 2)
- NTRK2 (neurotrophic receptor tyrosine kinase 2)
- PTPN13 (protein tyrosine phosphatase non-receptor type 13)
- SGF29 (SAGA complex associated factor 29)
- SPAG7 (sperm associated antigen 7)
- STK25 (serine/threonine kinase 25)
- STX1A (syntaxin 1A)
- SYNE2 (spectrin repeat containing nuclear envelope protein 2)
- TNFRSF4 (TNF receptor superfamily member 4)
